Organism: Homo sapiens
Source: Harmonizome dataset Carcinogenome Chemical Perturbation Carcinogenicity Signatures
Set type: small molecule perturbation
Association: gene-small molecule perturbation associations by differential expression of gene following small molecule perturbation
Measurement: gene expression by L1000 assay

Increased expression (108):
CYCS, NUDT9, RELB, ST3GAL5, CIAO3, C2CD2, GATA3, IKBKE, EPHB2, TAC4, SCRN1, MLLT11, HOXA10, CGRRF1, MAP7, KIFBP, DEPDC5, HSD17B3, CHMP6, KIT, DNAJB2, CLASRP, ADRB2, RAB4A, CRYGA,
CAV3, STXBP2, NFATC4, SNAP25, HPRT1, CRYBA4, RNF32, SPTAN1, GPER1, NPPA, PITX3, MAP3K20, SNAI1, MROH7, KIF14, UBR7, CLCN6, REM1, EPHA3, GJA3, PTGIR, LMO7, CHEK2, MYBPC3, MTNR1B,
CYP2A13, PRDM5, PRAMEF13, LGALS14, PRDX1, GINS2, GPT, RORC, MAGEL2, LHX3, MYLK, PCDHGB5, RFX4, LCT, NYX, MPV17, CHRNA1, OR3A3, NANOS3, MYBPH, GRIK3, PHF13, PKIA, SYMPK, SPTBN5,
DDX42, MYOD1, N4BP3, PPIL6, DCHS2, SLC7A6, SHBG, HOXB1, MINAR1, NPY4R2, ZFHX4, AFAP1, BAAT, C1QL1, PMP2, KRTAP1-1, TULP4, BCAS4, ARHGEF38, MCPH1, RBL1, SYCP2, LOC107985101, GNAI2, KISS1,
TCOF1, SFTPB, TDRKH, CCN4, HERC3, DOK3, C8B, PPP1CA

Decreased expression (30):
ITFG1, WDR7, CAB39, FAIM, TSPAN4, ARID5B, LDHD, IARS2, CCNB2, CASP7, SLC7A5, NGRN, LSM5, RRP12, IPO13, GBE1, FOXJ3, FASTKD5, FOS, NPTX1, UGT1A8, SEC61G, APIP, GTPBP2, NFKBIE,
PPP1R1A, DNAJA2, TXNDC9, RAI2, MAPK14

Gene list: CRCGN014_HEPG2_3H:H01
vinyl acetate 41.2 um perturbation at 3 h in HEPG2 (Carcinogenome)
